Set: CPC013 VCAP 6H-BRD-A10523515-10.0
Species: Homo sapiens
Database: Enrichr library LINCS L1000 Chem Pert
Set type: genes differentially expressed after treatment with a drug or compound
Resource: https://clue.io/

Up-regulated or higher (19):
ADGRB1, AHNAK, AKR1C1, ARTN, ATXN10, AZI2, BABAM2, CHKA, DSG2, ERG, FAM184A, GH1, GPATCH8, LST1, NUBP2, PSMB10, QTMAN, RAB31, SBSPON

Down-regulated or lower (41):
ACLY, ADARB1, AQP1, ATF1, BCAR3, BIRC3, BNIP3, CDC42, CGRRF1, CNOT4, ELSPBP1, HNRNPH3, HOXB8, IFNA14, IL12A, IMPDH1, IQSEC3, KCNQ2, KIF15, L1CAM, LAMP2, LGR4, LHX1, LPAR2, MCUR1,
MLNR, MPP3, MVB12B, NENF, NPTN, NUP88, PLCE1, PPFIBP2, PRAMEF11, PRDM5, PRR16, SYT11, TBC1D1, TBX10, TCFL5, TGFBR2
